Organism: Homo sapiens
Source: Harmonizome dataset Tahoe Therapeutics Tahoe 100M Perturbation Atlas
Set type: drug perturbation
Association: gene-drug perturbation associations by differential expression of gene following drug perturbation
Measurement: gene expression by RNA-seq

Increased expression (100):
- DDX1 (DEAD-box helicase 1)
- LPIN1 (lipin 1)
- EXT1 (exostosin glycosyltransferase 1)
- HSP90AB1 (heat shock protein 90 alpha family class B member 1)
- ZSWIM6 (zinc finger SWIM-type containing 6)
- VCL (vinculin)
- LPP (LIM domain containing preferred translocation partner in lipoma)
- SEPTIN9 (septin 9)
- MCL1 (MCL1 apoptosis regulator, BCL2 family member)
- TLE4 (TLE family member 4, transcriptional corepressor)
- PDE3A (phosphodiesterase 3A)
- HIVEP2 (HIVEP zinc finger 2)
- ATXN1 (ataxin 1)
- MYCN (MYCN proto-oncogene, bHLH transcription factor)
- FAM107B (family with sequence similarity 107 member B)
- STAT3 (signal transducer and activator of transcription 3)
- PDLIM5 (PDZ and LIM domain 5)
- TIPARP (TCDD inducible poly(ADP-ribose) polymerase)
- PSD3 (pleckstrin and Sec7 domain containing 3)
- MYH9 (myosin heavy chain 9)
- ZCCHC7 (zinc finger CCHC-type containing 7)
- SPTBN1 (spectrin beta, non-erythrocytic 1)
- APLP2 (amyloid beta precursor like protein 2)
- POTEF (POTE ankyrin domain family member F)
- MYO1E (myosin IE)
- ARHGAP9 (Rho GTPase activating protein 9)
- SIK3 (SIK family kinase 3)
- IGF2BP2 (insulin like growth factor 2 mRNA binding protein 2)
- DGKH (diacylglycerol kinase eta)
- MED13 (mediator complex subunit 13)
- HNRNPA2B1 (heterogeneous nuclear ribonucleoprotein A2/B1)
- CSNK1A1 (casein kinase 1 alpha 1)
- GOLGB1 (golgin B1)
- ARIH1 (ariadne RBR E3 ubiquitin protein ligase 1)
- PPM1D (protein phosphatase, Mg2+/Mn2+ dependent 1D)
- CEMIP2 (cell migration inducing hyaluronidase 2)
- HSP90AA1 (heat shock protein 90 alpha family class A member 1)
- TUFT1 (tuftelin 1)
- PCBP2 (poly(rC) binding protein 2)
- EEF1A1 (eukaryotic translation elongation factor 1 alpha 1)
- PRKAR1A (protein kinase cAMP-dependent type I regulatory subunit alpha)
- ADARB1 (adenosine deaminase RNA specific B1)
- SMAD3 (SMAD family member 3)
- AHRR (aryl hydrocarbon receptor repressor)
- NFE2L1 (NFE2 like bZIP transcription factor 1)
- PPP1R15A (protein phosphatase 1 regulatory subunit 15A)
- SRRM2 (serine/arginine repetitive matrix 2)
- NPM1 (nucleophosmin 1)
- ZMIZ1 (zinc finger MIZ-type containing 1)
- CTNND1 (catenin delta 1)
- HERC4 (HECT and RLD domain containing E3 ubiquitin protein ligase 4)
- CANX (calnexin)
- PABPC1 (poly(A) binding protein cytoplasmic 1)
- GPC5 (glypican 5)
- RBM6 (RNA binding motif protein 6)
- ERBIN (erbb2 interacting protein)
- DYNC1H1 (dynein cytoplasmic 1 heavy chain 1)
- USP34 (ubiquitin specific peptidase 34)
- TIMP2 (TIMP metallopeptidase inhibitor 2)
- INTS6 (integrator complex subunit 6)
- UBR1 (ubiquitin protein ligase E3 component n-recognin 1)
- MDM2 (MDM2 proto-oncogene)
- SLITRK6 (SLIT and NTRK like family member 6)
- PTPRE (protein tyrosine phosphatase receptor type E)
- THBS1 (thrombospondin 1)
- EEF2 (eukaryotic translation elongation factor 2)
- ZNF638 (zinc finger protein 638)
- SF3B3 (splicing factor 3b subunit 3)
- HSPA8 (heat shock protein family A (Hsp70) member 8)
- HUWE1 (HECT, UBA and WWE domain containing E3 ubiquitin protein ligase 1)
- COL4A1 (collagen type IV alpha 1 chain)
- VMP1 (vacuole membrane protein 1)
- ACTN1 (actinin alpha 1)
- PICALM (phosphatidylinositol binding clathrin assembly protein)
- TPST1 (tyrosylprotein sulfotransferase 1)
- TXNRD1 (thioredoxin reductase 1)
- JUP (junction plakoglobin)
- EIF3H (eukaryotic translation initiation factor 3 subunit H)
- AKT3 (AKT serine/threonine kinase 3)
- SIPA1L2 (signal induced proliferation associated 1 like 2)
- MACF1 (microtubule actin crosslinking factor 1)
- CEMIP (cell migration inducing hyaluronidase 1)
- MRTFA (myocardin related transcription factor A)
- NCOR2 (nuclear receptor corepressor 2)
- SPTAN1 (spectrin alpha, non-erythrocytic 1)
- LIMA1 (LIM domain and actin binding 1)
- SEC31A (SEC31 homolog A, COPII component)
- KDM6A (lysine demethylase 6A)
- SMURF2 (SMAD specific E3 ubiquitin protein ligase 2)
- TAS2R14 (taste 2 receptor member 14)
- AP1G1 (adaptor related protein complex 1 subunit gamma 1)
- HOMER1 (homer scaffold protein 1)
- FAT1 (FAT atypical cadherin 1)
- SLIT2 (slit guidance ligand 2)
- SLC35F3 (solute carrier family 35 member F3)
- FMNL2 (formin like 2)
- NFKB1 (nuclear factor kappa B subunit 1)
- ZC3H11A (zinc finger CCCH-type containing 11A)
- TIMP3 (TIMP metallopeptidase inhibitor 3)
- RUNX1 (RUNX family transcription factor 1)

Decreased expression (100):
- IGF2 (insulin like growth factor 2)
- GAPDH (glyceraldehyde-3-phosphate dehydrogenase)
- PTPRD (protein tyrosine phosphatase receptor type D)
- PTMA (prothymosin alpha)
- COL1A1 (collagen type I alpha 1 chain)
- MEIS2 (Meis homeobox 2)
- FAM13A (family with sequence similarity 13 member A)
- NRG1 (neuregulin 1)
- AKAP12 (A-kinase anchoring protein 12)
- UBR5 (ubiquitin protein ligase E3 component n-recognin 5)
- RBMS3 (RNA binding motif single stranded interacting protein 3)
- RPL19 (ribosomal protein L19)
- TPT1 (tumor protein, translationally-controlled 1)
- NUCKS1 (nuclear casein kinase and cyclin dependent kinase substrate 1)
- RPL34 (ribosomal protein L34)
- LSAMP (limbic system associated membrane protein)
- TOP2A (DNA topoisomerase II alpha)
- HAND2 (heart and neural crest derivatives expressed 2)
- RPL38 (ribosomal protein L38)
- GULP1 (GULP PTB domain containing engulfment adaptor 1)
- VIM (vimentin)
- NREP (neuronal regeneration related protein)
- RPLP1 (ribosomal protein lateral stalk subunit P1)
- SCN9A (sodium voltage-gated channel alpha subunit 9)
- NPEPPS (aminopeptidase puromycin sensitive)
- PCDH9 (protocadherin 9)
- WDR45B (WD repeat domain 45B)
- CCDC47 (coiled-coil domain containing 47)
- NDRG1 (N-myc downstream regulated 1)
- CPED1 (cadherin like and PC-esterase domain containing 1)
- CDH10 (cadherin 10)
- RPL35A (ribosomal protein L35a)
- FNBP1 (formin binding protein 1)
- RPL31 (ribosomal protein L31)
- NAMPT (nicotinamide phosphoribosyltransferase)
- SLC25A37 (solute carrier family 25 member 37)
- RPL23 (ribosomal protein L23)
- LINGO2 (leucine rich repeat and Ig domain containing 2)
- COL3A1 (collagen type III alpha 1 chain)
- RPS19 (ribosomal protein S19)
- RPS24 (ribosomal protein S24)
- SCD (stearoyl-CoA desaturase)
- SYT1 (synaptotagmin 1)
- DNAH14 (dynein axonemal heavy chain 14)
- HIF1A (hypoxia inducible factor 1 subunit alpha)
- TRIB2 (tribbles pseudokinase 2)
- CENPF (centromere protein F)
- DDX17 (DEAD-box helicase 17)
- FKBP10 (FKBP prolyl isomerase 10)
- RBM39 (RNA binding motif protein 39)
- TCF7L2 (transcription factor 7 like 2)
- CADM2 (cell adhesion molecule 2)
- ASPM (assembly factor for spindle microtubules)
- KLF6 (KLF transcription factor 6)
- RPL32 (ribosomal protein L32)
- TMSB10 (thymosin beta 10)
- DPH6 (diphthamine biosynthesis 6)
- KDM3A (lysine demethylase 3A)
- S100A9 (S100 calcium binding protein A9)
- DLC1 (DLC1 Rho GTPase activating protein)
- TET1 (tet methylcytosine dioxygenase 1)
- H3-3B (H3.3 histone B)
- PCDH15 (protocadherin related 15)
- MARCKS (myristoylated alanine rich protein kinase C substrate)
- RPL35 (ribosomal protein L35)
- MARCHF6 (membrane associated ring-CH-type finger 6)
- CNOT2 (CCR4-NOT transcription complex subunit 2)
- RGS5 (regulator of G protein signaling 5)
- MAP3K2 (mitogen-activated protein kinase kinase kinase 2)
- SMYD3 (SET and MYND domain containing 3)
- S100A6 (S100 calcium binding protein A6)
- MBD5 (methyl-CpG binding domain protein 5)
- EYA1 (EYA transcriptional coactivator and phosphatase 1)
- FAM162A (family with sequence similarity 162 member A)
- LRRC7 (leucine rich repeat containing 7)
- ZMYM2 (zinc finger MYM-type containing 2)
- PRR11 (proline rich 11)
- ROBO2 (roundabout guidance receptor 2)
- IRF2BP2 (interferon regulatory factor 2 binding protein 2)
- CDK19 (cyclin dependent kinase 19)
- POFUT4 (protein O-fucosyltransferase 4)
- GNAS (GNAS complex locus)
- PRKRIP1 (PRKR interacting protein 1)
- PTPRM (protein tyrosine phosphatase receptor type M)
- ADGRG6 (adhesion G protein-coupled receptor G6)
- RPLP0 (ribosomal protein lateral stalk subunit P0)
- NME2 (NME/NM23 nucleoside diphosphate kinase 2)
- RPL27 (ribosomal protein L27)
- SEPTIN2 (septin 2)
- AOPEP (aminopeptidase O (putative))
- CCND1 (cyclin D1)
- DTNA (dystrobrevin alpha)
- PLAT (plasminogen activator, tissue type)
- RPS21 (ribosomal protein S21)
- GARS1 (glycyl-tRNA synthetase 1)
- SMARCC1 (SWI/SNF related BAF chromatin remodeling complex subunit C1)
- FTL (ferritin light chain)
- PNISR (PNN interacting serine and arginine rich protein)
- ZNF124 (zinc finger protein 124)
- DIAPH3 (diaphanous related formin 3)

Gene list: Gemcitabine_CHP-212
Gemcitabine perturbation in CHP-212 cell line (Tahoe Therapeutics)
